Gene list: Quinestrol_NCI-H460
Species: Homo sapiens
Database: Harmonizome dataset Tahoe Therapeutics Tahoe 100M Perturbation Atlas
Description: Quinestrol perturbation in NCI-H460 cell line (Tahoe Therapeutics)
Set type: drug perturbation
Association: gene-drug perturbation associations by differential expression of gene following drug perturbation
Measurement: gene expression by RNA-seq

Increased expression (100):
- GDA (guanine deaminase)
- PM20D1 (peptidase M20 domain containing 1)
- DST (dystonin)
- PDLIM5 (PDZ and LIM domain 5)
- KYNU (kynureninase)
- PDE10A (phosphodiesterase 10A)
- COL8A1 (collagen type VIII alpha 1 chain)
- AGTPBP1 (ATP/GTP binding carboxypeptidase 1)
- MYOF (myoferlin)
- FMNL2 (formin like 2)
- VCL (vinculin)
- SAMD4A (sterile alpha motif domain containing 4A)
- HERC4 (HECT and RLD domain containing E3 ubiquitin protein ligase 4)
- PITPNC1 (phosphatidylinositol transfer protein cytoplasmic 1)
- TPT1 (tumor protein, translationally-controlled 1)
- INTS6 (integrator complex subunit 6)
- NT5C2 (5'-nucleotidase, cytosolic II)
- ZSWIM6 (zinc finger SWIM-type containing 6)
- SLC7A2 (solute carrier family 7 member 2)
- COL4A5 (collagen type IV alpha 5 chain)
- P3H2 (prolyl 3-hydroxylase 2)
- SH3KBP1 (SH3 domain containing kinase binding protein 1)
- SRGAP1 (SLIT-ROBO Rho GTPase activating protein 1)
- ATXN1 (ataxin 1)
- TRIO (trio Rho guanine nucleotide exchange factor)
- SMAD2 (SMAD family member 2)
- NPAS2 (neuronal PAS domain protein 2)
- HSP90B1 (heat shock protein 90 beta family member 1)
- ABL2 (ABL proto-oncogene 2, non-receptor tyrosine kinase)
- HNRNPA2B1 (heterogeneous nuclear ribonucleoprotein A2/B1)
- CYP1B1 (cytochrome P450 family 1 subfamily B member 1)
- CRIM1 (cysteine rich transmembrane BMP regulator 1)
- HSP90AA1 (heat shock protein 90 alpha family class A member 1)
- NTN4 (netrin 4)
- ATP2B1 (ATPase plasma membrane Ca2+ transporting 1)
- RAB3B (RAB3B, member RAS oncogene family)
- NFAT5 (nuclear factor of activated T cells 5)
- AKAP13 (A-kinase anchoring protein 13)
- TBC1D8 (TBC1 domain family member 8)
- NR3C1 (nuclear receptor subfamily 3 group C member 1)
- SQSTM1 (sequestosome 1)
- PAPSS2 (3'-phosphoadenosine 5'-phosphosulfate synthase 2)
- SMOC1 (SPARC related modular calcium binding 1)
- DPP10 (dipeptidyl peptidase like 10)
- PTEN (phosphatase and tensin homolog)
- FAM107B (family with sequence similarity 107 member B)
- MMAB (metabolism of cobalamin associated B)
- MB21D2 (Mab-21 domain containing 2)
- LPP (LIM domain containing preferred translocation partner in lipoma)
- DSCAM (DS cell adhesion molecule)
- PRELID2 (PRELI domain containing 2)
- NFE2L2 (NFE2 like bZIP transcription factor 2)
- DOCK5 (dedicator of cytokinesis 5)
- EXT1 (exostosin glycosyltransferase 1)
- ELL2 (elongation factor for RNA polymerase II 2)
- BCAR3 (BCAR3 adaptor protein, NSP family member)
- HNRNPH1 (heterogeneous nuclear ribonucleoprotein H1)
- BMP6 (bone morphogenetic protein 6)
- WSB1 (WD repeat and SOCS box containing 1)
- FNIP1 (folliculin interacting protein 1)
- CREB3L2 (cAMP responsive element binding protein 3 like 2)
- MDM2 (MDM2 proto-oncogene)
- DGKD (diacylglycerol kinase delta)
- TGFBR1 (transforming growth factor beta receptor 1)
- ADARB1 (adenosine deaminase RNA specific B1)
- SLC44A1 (solute carrier family 44 member 1)
- NRIP1 (nuclear receptor interacting protein 1)
- PRKD3 (protein kinase D3)
- HIVEP2 (HIVEP zinc finger 2)
- ARIH1 (ariadne RBR E3 ubiquitin protein ligase 1)
- GLCCI1 (glucocorticoid induced 1)
- ADARB2 (adenosine deaminase RNA specific B2 (inactive))
- DNER (delta/notch like EGF repeat containing)
- SLC7A11 (solute carrier family 7 member 11)
- NALF1 (NALCN channel auxiliary factor 1)
- GLCE (glucuronic acid epimerase)
- N4BP2L2 (NEDD4 binding protein 2 like 2)
- NRDC (nardilysin convertase)
- PDE7B (phosphodiesterase 7B)
- OGA (O-GlcNAcase)
- HUWE1 (HECT, UBA and WWE domain containing E3 ubiquitin protein ligase 1)
- TEAD1 (TEA domain transcription factor 1)
- ANKRD36 (ankyrin repeat domain 36)
- WWOX (WW domain containing oxidoreductase)
- SPTAN1 (spectrin alpha, non-erythrocytic 1)
- CUX1 (cut like homeobox 1)
- JMJD1C (jumonji domain containing 1C)
- MALT1 (MALT1 paracaspase)
- ATXN7 (ataxin 7)
- GRAMD1B (GRAM domain containing 1B)
- CEMIP2 (cell migration inducing hyaluronidase 2)
- ATAD1 (ATPase family AAA domain containing 1)
- PAG1 (phosphoprotein membrane anchor with glycosphingolipid microdomains 1)
- SNCA (synuclein alpha)
- ZNF644 (zinc finger protein 644)
- RABGAP1L (RAB GTPase activating protein 1 like)
- SMAD3 (SMAD family member 3)
- WWTR1 (WW domain containing transcription regulator 1)
- GNPDA1 (glucosamine-6-phosphate deaminase 1)
- USP53 (ubiquitin specific peptidase 53)

Decreased expression (100):
- FN1 (fibronectin 1)
- GAPDH (glyceraldehyde-3-phosphate dehydrogenase)
- IGFBP3 (insulin like growth factor binding protein 3)
- SEMA3A (semaphorin 3A)
- PSD3 (pleckstrin and Sec7 domain containing 3)
- TMSB10 (thymosin beta 10)
- NAMPT (nicotinamide phosphoribosyltransferase)
- PLCB1 (phospholipase C beta 1)
- PTMA (prothymosin alpha)
- ADAMTS6 (ADAM metallopeptidase with thrombospondin type 1 motif 6)
- CD55 (CD55 molecule (Cromer blood group))
- PDE3A (phosphodiesterase 3A)
- RPS6 (ribosomal protein S6)
- VIM (vimentin)
- HSPA5 (heat shock protein family A (Hsp70) member 5)
- NCKAP5 (NCK associated protein 5)
- EFNA5 (ephrin A5)
- PDE4D (phosphodiesterase 4D)
- HSPD1 (heat shock protein family D (Hsp60) member 1)
- WARS1 (tryptophanyl-tRNA synthetase 1)
- RPLP1 (ribosomal protein lateral stalk subunit P1)
- NDRG1 (N-myc downstream regulated 1)
- LIMCH1 (LIM and calponin homology domains 1)
- RBMS3 (RNA binding motif single stranded interacting protein 3)
- AUTS2 (activator of transcription and developmental regulator AUTS2)
- MCL1 (MCL1 apoptosis regulator, BCL2 family member)
- CTNND2 (catenin delta 2)
- ZC3HAV1 (zinc finger CCCH-type containing, antiviral 1)
- TGFBI (transforming growth factor beta induced)
- PDIA3 (protein disulfide isomerase family A member 3)
- PYGL (glycogen phosphorylase L)
- PKM (pyruvate kinase M1/2)
- LAMA5 (laminin subunit alpha 5)
- IFIT2 (interferon induced protein with tetratricopeptide repeats 2)
- FTL (ferritin light chain)
- TMX4 (thioredoxin related transmembrane protein 4)
- PTGR1 (prostaglandin reductase 1)
- BCAS3 (BCAS3 microtubule associated cell migration factor)
- B2M (beta-2-microglobulin)
- FTH1 (ferritin heavy chain 1)
- IFIT3 (interferon induced protein with tetratricopeptide repeats 3)
- RPS27 (ribosomal protein S27)
- FAM13A (family with sequence similarity 13 member A)
- ADGRD1 (adhesion G protein-coupled receptor D1)
- GNAS (GNAS complex locus)
- EEF2 (eukaryotic translation elongation factor 2)
- CXCL8 (C-X-C motif chemokine ligand 8)
- NRCAM (neuronal cell adhesion molecule)
- TBXT (T-box transcription factor T)
- EGR1 (early growth response 1)
- RGS2 (regulator of G protein signaling 2)
- S100A6 (S100 calcium binding protein A6)
- SEMA3D (semaphorin 3D)
- LAMB1 (laminin subunit beta 1)
- RPS19 (ribosomal protein S19)
- SRGN (serglycin)
- PTPN12 (protein tyrosine phosphatase non-receptor type 12)
- AGAP1 (ArfGAP with GTPase domain, ankyrin repeat and PH domain 1)
- LSAMP (limbic system associated membrane protein)
- RPL31 (ribosomal protein L31)
- NCOR2 (nuclear receptor corepressor 2)
- RPL3 (ribosomal protein L3)
- PDE4B (phosphodiesterase 4B)
- DDIT4 (DNA damage inducible transcript 4)
- LOC112694756 (uncharaterized LOC112694756)
- RPL35A (ribosomal protein L35a)
- BSG (basigin (Ok blood group))
- POTEF (POTE ankyrin domain family member F)
- GRB10 (growth factor receptor bound protein 10)
- TTC28 (tetratricopeptide repeat domain 28)
- SOX6 (SRY-box transcription factor 6)
- AKT3 (AKT serine/threonine kinase 3)
- PGK1 (phosphoglycerate kinase 1)
- MT2A (metallothionein 2A)
- RPL12 (ribosomal protein L12)
- RPL23 (ribosomal protein L23)
- TPM4 (tropomyosin 4)
- RPS14 (ribosomal protein S14)
- LRRFIP1 (LRR binding FLII interacting protein 1)
- SLC2A13 (solute carrier family 2 member 13)
- DDX60 (DExD/H-box helicase 60)
- RBPJ (recombination signal binding protein for immunoglobulin kappa J region)
- HSP90AB1 (heat shock protein 90 alpha family class B member 1)
- BMERB1 (bMERB domain containing 1)
- RAI1 (retinoic acid induced 1)
- RPS8 (ribosomal protein S8)
- TIMP1 (TIMP metallopeptidase inhibitor 1)
- HLA-A (major histocompatibility complex, class I, A)
- ZNF292 (zinc finger protein 292)
- OASL (2'-5'-oligoadenylate synthetase like)
- PRSS23 (serine protease 23)
- CREB5 (cAMP responsive element binding protein 5)
- RPL34 (ribosomal protein L34)
- SLC16A6 (solute carrier family 16 member 6)
- PFN1 (profilin 1)
- CCDC88A (coiled-coil and HOOK domain protein 88A)
- SCN3A (sodium voltage-gated channel alpha subunit 3)
- ERO1A (endoplasmic reticulum oxidoreductase 1 alpha)
- ASPH (aspartate beta-hydroxylase)
- GPRIN3 (GPRIN family member 3)
